Organism: Homo sapiens
Source: Harmonizome dataset CMAP Signatures of Differentially Expressed Genes for Small Molecules
Set type: small molecule perturbation
Association: gene-small molecule associations by differential expression of gene following small molecule perturbation
Measurement: gene expression by microarray

Increased expression (96):
- ABCB6 (ATP binding cassette subfamily B member 6 (LAN blood group))
- ADRB3 (adrenoceptor beta 3)
- AFF4 (ALF transcription elongation factor 4)
- AKAP8L (A-kinase anchoring protein 8 like)
- ALDH1B1 (aldehyde dehydrogenase 1 family member B1)
- ALDH1L1 (aldehyde dehydrogenase 1 family member L1)
- ALOXE3 (arachidonate epidermal lipoxygenase 3)
- AP5S1 (adaptor related protein complex 5 subunit sigma 1)
- APBA2 (amyloid beta precursor protein binding family A member 2)
- APOC4 (apolipoprotein C4)
- ATAT1 (alpha tubulin acetyltransferase 1)
- BMP7 (bone morphogenetic protein 7)
- BTF3P11 (basic transcription factor 3 pseudogene 11)
- CALD1 (caldesmon 1)
- CAMKMT (calmodulin-lysine N-methyltransferase)
- CBLIF (cobalamin binding intrinsic factor)
- CCL27 (C-C motif chemokine ligand 27)
- CD8B (CD8 subunit beta)
- CLEC1B (C-type lectin domain family 1 member B)
- CNPY4 (canopy FGF signaling regulator 4)
- CNTFR (ciliary neurotrophic factor receptor)
- COPE (coat protein complex I subunit epsilon)
- COX6A2 (cytochrome c oxidase subunit 6A2)
- CRAT (carnitine O-acetyltransferase)
- DPY19L1 (dpy-19 like C-mannosyltransferase 1)
- DRC4 (dynein regulatory complex subunit 4)
- EFNA5 (ephrin A5)
- ELF3 (E74 like ETS transcription factor 3)
- ELK4 (ETS transcription factor ELK4)
- EN1 (engrailed homeobox 1)
- ENDOD1 (endonuclease domain containing 1)
- ENG (endoglin)
- EPHB4 (EPH receptor B4)
- ESR1 (estrogen receptor 1)
- EXOSC2 (exosome component 2)
- FBXL7 (F-box and leucine rich repeat protein 7)
- FGF2 (fibroblast growth factor 2)
- FN1 (fibronectin 1)
- FOXRED2 (FAD dependent oxidoreductase domain containing 2)
- FRS3 (fibroblast growth factor receptor substrate 3)
- FSCN3 (fascin actin-bundling protein 3)
- GAL3ST4 (galactose-3-O-sulfotransferase 4)
- GALNT10 (polypeptide N-acetylgalactosaminyltransferase 10)
- GNAT2 (G protein subunit alpha transducin 2)
- HCRTR2 (hypocretin receptor 2)
- HROB (homologous recombination factor with OB-fold)
- IL12RB1 (interleukin 12 receptor subunit beta 1)
- KCNK1 (potassium two pore domain channel subfamily K member 1)
- KIDINS220 (kinase D interacting substrate 220)
- LFNG (LFNG O-fucosylpeptide 3-beta-N-acetylglucosaminyltransferase)
- LRCH4 (leucine rich repeats and calponin homology domain containing 4)
- LRFN4 (leucine rich repeat and fibronectin type III domain containing 4)
- MID1 (midline 1)
- MSH4 (mutS homolog 4)
- MTHFR (methylenetetrahydrofolate reductase)
- NBL1 (NBL1, DAN family BMP antagonist)
- NR2E3 (nuclear receptor subfamily 2 group E member 3)
- NR4A1 (nuclear receptor subfamily 4 group A member 1)
- OCM2 (oncomodulin 2)
- OLFML2A (olfactomedin like 2A)
- OR1F1 (olfactory receptor family 1 subfamily F member 1)
- PAPPA (pappalysin 1)
- PDE4C (phosphodiesterase 4C)
- PDE6C (phosphodiesterase 6C)
- PDK4 (pyruvate dehydrogenase kinase 4)
- PEG10 (paternally expressed 10)
- PKD1L1-AS1 (PKD1L1 antisense RNA 1)
- POU2F2 (POU class 2 homeobox 2)
- PPARD (peroxisome proliferator activated receptor delta)
- PRSS53 (serine protease 53)
- PTPRZ1 (protein tyrosine phosphatase receptor type Z1)
- QTMAN (queuosine-tRNA mannosyltransferase)
- QTRT1 (queuine tRNA-ribosyltransferase catalytic subunit 1)
- RAB26 (RAB26, member RAS oncogene family)
- RANBP3 (RAN binding protein 3)
- RARA (retinoic acid receptor alpha)
- RGS14 (regulator of G protein signaling 14)
- RGS5 (regulator of G protein signaling 5)
- SCAND2P (SCAN domain containing 2 pseudogene)
- SCN11A (sodium voltage-gated channel alpha subunit 11)
- SFI1 (SFI1 centrin binding protein)
- SIT1 (signaling threshold regulating transmembrane adaptor 1)
- SLC18A2 (solute carrier family 18 member A2)
- SLC24A1 (solute carrier family 24 member 1)
- SLC28A1 (solute carrier family 28 member 1)
- SLC3A1 (solute carrier family 3 member 1)
- SORBS3 (sorbin and SH3 domain containing 3)
- SPART (spartin)
- SRR (serine racemase)
- SSTR5 (somatostatin receptor 5)
- TFDP3 (transcription factor Dp family member 3)
- TRIO (trio Rho guanine nucleotide exchange factor)
- ZER1 (zyg-11 related cell cycle regulator)
- ZFP64 (ZFP64 zinc finger protein)
- ZFR2 (zinc finger RNA binding protein 2)
- ZNF696 (zinc finger protein 696)

Decreased expression (98):
- KDM5C (lysine demethylase 5C)
- PCDHGA10 (protocadherin gamma subfamily A, 10)
- USP5 (ubiquitin specific peptidase 5)
- CEP170B (centrosomal protein 170B)
- CENPO (centromere protein O)
- CYP1B1 (cytochrome P450 family 1 subfamily B member 1)
- CPSF7 (cleavage and polyadenylation specific factor 7)
- ATP8B2 (ATPase phospholipid transporting 8B2)
- STBD1 (starch binding domain 1)
- BBS7 (Bardet-Biedl syndrome 7)
- WNT16 (Wnt family member 16)
- TUBA3D (tubulin alpha 3d)
- CENPB (centromere protein B)
- GPATCH2L (G-patch domain containing 2 like)
- SMPD2 (sphingomyelin phosphodiesterase 2)
- CDR2L (cerebellar degeneration related protein 2 like)
- DENND2B (DENN domain containing 2B)
- IDI2-AS1 (IDI2 antisense RNA 1)
- PPP1R13B (protein phosphatase 1 regulatory subunit 13B)
- CLEC3B (C-type lectin domain family 3 member B)
- SLC25A10 (solute carrier family 25 member 10)
- TIPARP (TCDD inducible poly(ADP-ribose) polymerase)
- TMEM184C (transmembrane protein 184C)
- BTBD8 (BTB domain containing 8)
- RASAL1 (RAS protein activator like 1)
- MFSD6 (major facilitator superfamily domain containing 6)
- NSUN6 (NOP2/Sun RNA methyltransferase 6)
- IGLL3P (immunoglobulin lambda like polypeptide 3, pseudogene)
- ERMAP (erythroblast membrane associated protein (Scianna blood group))
- RND1 (Rho family GTPase 1)
- YOD1 (YOD1 deubiquitinase)
- DPY19L1P1 (DPY19L1 pseudogene 1)
- ZFHX4 (zinc finger homeobox 4)
- SUPT5H (SPT5 homolog, DSIF elongation factor subunit)
- SLC68A1 (solute carrier family 68 member 1)
- GNRH1 (gonadotropin releasing hormone 1)
- BBS1 (Bardet-Biedl syndrome 1)
- PARP16 (poly(ADP-ribose) polymerase family member 16)
- XAB2 (XPA binding protein 2)
- ZBTB38 (zinc finger and BTB domain containing 38)
- ACP6 (acid phosphatase 6, lysophosphatidic)
- ERN2 (endoplasmic reticulum to nucleus signaling 2)
- GARRE1 (granule associated Rac and RHOG effector 1)
- TRAF2 (TNF receptor associated factor 2)
- FZD6 (frizzled class receptor 6)
- GCH1 (GTP cyclohydrolase 1)
- CAPN15 (calpain 15)
- CUL9 (cullin 9)
- GLCE (glucuronic acid epimerase)
- TUFT1 (tuftelin 1)
- MED9 (mediator complex subunit 9)
- MVP (major vault protein)
- FKBPL (FKBP prolyl isomerase like)
- MRPL44 (mitochondrial ribosomal protein L44)
- NIPAL2 (NIPA like domain containing 2)
- UBTD1 (ubiquitin domain containing 1)
- LOC390998
- UCN (urocortin)
- TONSL (tonsoku like, DNA repair protein)
- NBEA (neurobeachin)
- PRDM1 (PR/SET domain 1)
- NABP1 (nucleic acid binding protein 1)
- DFFB (DNA fragmentation factor subunit beta)
- LOC100286895 (cell division cycle 27 homolog pseudogene)
- FPGS (folylpolyglutamate synthase)
- RAB17 (RAB17, member RAS oncogene family)
- LILRA6 (leukocyte immunoglobulin like receptor A6)
- NOD1 (nucleotide binding oligomerization domain containing 1)
- ADORA3 (adenosine A3 receptor)
- CHML (CHM like Rab escort protein)
- POR (cytochrome p450 oxidoreductase)
- MB (myoglobin)
- EEF1A2 (eukaryotic translation elongation factor 1 alpha 2)
- GALE (UDP-galactose-4-epimerase)
- TSPYL2 (TSPY like 2)
- PLCD1 (phospholipase C delta 1)
- QSER1 (glutamine and serine rich 1)
- ENTPD7 (ectonucleoside triphosphate diphosphohydrolase 7)
- LRRK1 (leucine rich repeat kinase 1)
- MAST3 (microtubule associated serine/threonine kinase 3)
- SLC35F6 (solute carrier family 35 member F6)
- SH3GL1 (SH3 domain containing GRB2 like 1, endophilin A2)
- ZC3H12A (zinc finger CCCH-type containing 12A)
- ZNF528 (zinc finger protein 528)
- DNMBP (dynamin binding protein)
- GGTLC1 (gamma-glutamyltransferase light chain 1)
- SLC25A22 (solute carrier family 25 member 22)
- SALL2 (spalt like transcription factor 2)
- DDX54 (DEAD-box helicase 54)
- POM121 (POM121 transmembrane nucleoporin)
- ZNF280B (zinc finger protein 280B)
- TRAF1 (TNF receptor associated factor 1)
- DUSP2 (dual specificity phosphatase 2)
- PADI2 (peptidyl arginine deiminase 2)
- CD180 (CD180 molecule)
- KLRA1P (killer cell lectin like receptor A1, pseudogene)
- LTBP2 (latent transforming growth factor beta binding protein 2)
- COPG2IT1 (COPG2 imprinted transcript 1)

Gene list: azapropazone-3143
